Organism: Homo sapiens
Source: Harmonizome dataset Tahoe Therapeutics Tahoe 100M Perturbation Atlas
Set type: drug perturbation
Association: gene-drug perturbation associations by differential expression of gene following drug perturbation
Measurement: gene expression by RNA-seq

Increased expression (100):
AKAP12, PDE4D, IGFBP3, USP34, FAM13A, ZFP36L1, UBA6, KDM2A, ITPR1, UBC, DPYD, SETD5, ESYT2, VEGFA, P4HA1, CA12, SMAD3, ABCA1, ZNF292, KTN1, NGLY1, CAMK1D, UBR5, DOCK5, LRRC8C,
OPTN, VMP1, TMEM165, GRB10, UACA, FNDC3B, NDRG1, ITGA2, LRRFIP1, AKAP13, MYO1B, CHD1L, MEF2A, PHF21A, RUNX2, ZMYND8, PARP8, GYS1, PFKP, TRIO, YEATS2, ANKIB1, BABAM2, RNF24, ADAM28,
DPYSL3, ITGB3, MRPS6, SERPINE2, PRELID2, PLIN2, PICALM, SGIP1, GPC6, EDIL3, PTGIS, EGLN1, OS9, PTEN, CDK19, ANKRD36, FN1, EIF4G2, ETV6, ZNRF1, MAP2K1, NAMPT, ATP13A3, SRP54, DST,
PDK3, PLEKHA1, PRKAR1B, RBPJ, HERC4, LIMCH1, MLPH, C1R, IBTK, ARHGEF12, ITCH, TP53BP1, FLNB, SLC44A1, GALNT2, RAD51B, ANO6, SREBF2, ANTXR1, SRRM2, THOC2, HMGCS1, DNER, BNIP3L, FAM120A

Decreased expression (100):
- HSPA5 (heat shock protein family A (Hsp70) member 5)
- HSP90B1 (heat shock protein 90 beta family member 1)
- CD44 (CD44 molecule (IN blood group))
- TMSB10 (thymosin beta 10)
- GAPDH (glyceraldehyde-3-phosphate dehydrogenase)
- PCBP2 (poly(rC) binding protein 2)
- CD55 (CD55 molecule (Cromer blood group))
- FTL (ferritin light chain)
- CANX (calnexin)
- MAP4K4 (mitogen-activated protein kinase kinase kinase kinase 4)
- CDH13 (cadherin 13)
- RPLP0 (ribosomal protein lateral stalk subunit P0)
- RPL35A (ribosomal protein L35a)
- ERO1A (endoplasmic reticulum oxidoreductase 1 alpha)
- RPLP1 (ribosomal protein lateral stalk subunit P1)
- TPT1 (tumor protein, translationally-controlled 1)
- CXCL8 (C-X-C motif chemokine ligand 8)
- GLCCI1 (glucocorticoid induced 1)
- TMSB4X (thymosin beta 4 X-linked)
- SDK1 (sidekick cell adhesion molecule 1)
- RPS24 (ribosomal protein S24)
- RAP1B (RAP1B, member of RAS oncogene family)
- LOC112694756 (uncharaterized LOC112694756)
- EIF1 (eukaryotic translation initiation factor 1)
- HSPD1 (heat shock protein family D (Hsp60) member 1)
- HMGA1 (high mobility group AT-hook 1)
- ABTB2 (ankyrin repeat and BTB domain containing 2)
- VIM (vimentin)
- IER3 (immediate early response 3)
- ZEB1 (zinc finger E-box binding homeobox 1)
- ZSWIM6 (zinc finger SWIM-type containing 6)
- YWHAZ (tyrosine 3-monooxygenase/tryptophan 5-monooxygenase activation protein zeta)
- LOX (lysyl oxidase)
- NAP1L1 (nucleosome assembly protein 1 like 1)
- MT2A (metallothionein 2A)
- RPL11 (ribosomal protein L11)
- HSP90AA1 (heat shock protein 90 alpha family class A member 1)
- PABPC1 (poly(A) binding protein cytoplasmic 1)
- NCOA7 (nuclear receptor coactivator 7)
- SLC38A1 (solute carrier family 38 member 1)
- ABL2 (ABL proto-oncogene 2, non-receptor tyrosine kinase)
- SPRED2 (sprouty related EVH1 domain containing 2)
- LMAN1 (lectin, mannose binding 1)
- RPL23 (ribosomal protein L23)
- RPL34 (ribosomal protein L34)
- GFPT1 (glutamine--fructose-6-phosphate transaminase 1)
- ARIH1 (ariadne RBR E3 ubiquitin protein ligase 1)
- HDLBP (high density lipoprotein binding protein)
- RPL12 (ribosomal protein L12)
- YBX1 (Y-box binding protein 1)
- PTMA (prothymosin alpha)
- ARF1 (ARF GTPase 1)
- DCBLD2 (discoidin, CUB and LCCL domain containing 2)
- EXT1 (exostosin glycosyltransferase 1)
- SIPA1L1 (signal induced proliferation associated 1 like 1)
- EIF4H (eukaryotic translation initiation factor 4H)
- TXNRD1 (thioredoxin reductase 1)
- NIPBL (NIPBL cohesin loading factor)
- ASPH (aspartate beta-hydroxylase)
- PJA2 (praja ring finger ubiquitin ligase 2)
- PALM2AKAP2 (PALM2 and AKAP2 fusion)
- AHNAK (AHNAK nucleoprotein)
- NRP1 (neuropilin 1)
- RPL37 (ribosomal protein L37)
- EEF2 (eukaryotic translation elongation factor 2)
- VCL (vinculin)
- HBP1 (HMG-box transcription factor 1)
- TBL1XR1 (TBL1X/Y related 1)
- CALU (calumenin)
- MYC (MYC proto-oncogene, bHLH transcription factor)
- COTL1 (coactosin like F-actin binding protein 1)
- ICAM1 (intercellular adhesion molecule 1)
- MORF4L2 (mortality factor 4 like 2)
- LRRFIP2 (LRR binding FLII interacting protein 2)
- RPL7 (ribosomal protein L7)
- S100A10 (S100 calcium binding protein A10)
- FBXO11 (F-box protein 11)
- CALM1 (calmodulin 1)
- NRG1 (neuregulin 1)
- RAB1A (RAB1A, member RAS oncogene family)
- RPL32 (ribosomal protein L32)
- RPS21 (ribosomal protein S21)
- VDAC1 (voltage dependent anion channel 1)
- HNRNPA2B1 (heterogeneous nuclear ribonucleoprotein A2/B1)
- SOD2 (superoxide dismutase 2)
- TKT (transketolase)
- RPS11 (ribosomal protein S11)
- EPS8 (EGFR pathway substrate 8, signaling adaptor)
- MARCHF6 (membrane associated ring-CH-type finger 6)
- TJP1 (tight junction protein 1)
- RPS19 (ribosomal protein S19)
- STC1 (stanniocalcin 1)
- TMEM263 (transmembrane protein 263)
- SEMA3A (semaphorin 3A)
- DDX5 (DEAD-box helicase 5)
- UBE2D3 (ubiquitin conjugating enzyme E2 D3)
- DTNA (dystrobrevin alpha)
- RAD21 (RAD21 cohesin complex component)
- MED13L (mediator complex subunit 13L)
- KPNB1 (karyopherin subunit beta 1)

Gene set: Regorafenib_NCI-H1792
Regorafenib perturbation in NCI-H1792 cell line (Tahoe Therapeutics)
